KLF1
Homo sapiens, Harmonizome dataset CM4AI KOLF21J CRISPRi Gene Perturbation Atlas

Kruppel-like factor 1 (erythroid). This gene encodes a hematopoietic-specific transcription factor that induces high-level expression of adult beta-globin and other erythroid genes. The zinc-finger protein binds to the DNA sequence CCACACCCT found in the beta hemoglobin promoter. Heterozygous loss-of-function mutations in this gene result in the dominant In(Lu) blood phenotype. [provided by RefSeq, Oct 2009] (NCBI Entrez Gene Database, 10661)

Set type: gene perturbation
Association: gene-gene perturbation associations by differential expression of gene A following perturbation of gene B
Measurement: gene expression by RNA-seq

Increased expression (265):
CHRM4, DRICH1, ARL5C, DMRT1, TG, FGR, KNG1, GOLGA6B, ANKRD2, ARHGAP15, SLC22A13, CD300A, GRIN3B, PPP1R14C, SLC52A1, C1orf162, HIC1, FAM9B, TRAF3IP3, CIROZ, CELF6, SAMD15, TMEM215, ATAD3C, FNDC1,
GATA1, VEGFD, UGT1A8, PLPP4, HSF5, TYRP1, TBX15, KCNJ8, LILRB4, KLRK1, SLC25A41, DNASE1L2, SIX6, OR10A4, WT1, TNNT3, SMARCD1, BHLHE22, TAS2R1, DIRAS2, PRDM8, GPAT2, ACADL, PAX7, STAP1,
FGF9, ST8SIA4, PRSS21, TWIST1, TPH1, KCNU1, MRC1, BIRC3, PTGER1, LCN10, S100A2, PMCH, LBX2, ACOT12, MPL, BMP5, MYO1A, MEIG1, CATSPERT, HTRA4, TMIGD1, TMPRSS3, RDH8, MYL10, TSPAN8,
LY6H, CNTN6, OR13H1, MOV10L1, CLDN14, HAO2, BNIP5, SPMIP9, C3orf85, CIMAP1D, CTXND1, SMIM35, TEX13D, TMEM225B, ODAPH, CFAP157, RNF227, GDF9, C6, CLEC17A, RLBP1, COXFA4L3, HHEX, ACOD1, HLF,
EQTN, FAM167A, C1orf53, AKR7L, MS4A4E, OAS2, VSX2, FAM43B, TACR2, NPFF, PIWIL3, TPTE, TLR8, NHLRC4, SIM2, CXCL11, OR51B5, CCR6, SIGLECL1, NLRC3, ZXDA, C22orf42, NUTM2F, C2CD4A, SCN3A,
CARNS1, P2RX1, PRG4, POTEI, NPAS4, CPO, CHRNA6, OR14A16, SIGLEC11, SPATA3, DBX2, RGSL1, PLBD2, PTGIR, MCIDAS, DGCR6, DYTN, TIGD3, HSPB3, CAMK2B, PRSS55, PRPF3, WFDC8, SLC6A17, ZNF654,
APOL1, OR6B1, NELL1, MSANTD1, BANF2, ADAM12, GBX2, GPRC5A, CLEC18B, SERPINC1, BTG4, PDK4, LY6G6C, NEUROD4, GPD1, NLRP14, IFNE, ESPNL, CD86, GSTA2, GALNT15, DLX5, NUTM2D, ROS1, GPR149,
LRRC31, LY6G5C, GPR146, THEM5, CHORDC1, SLC27A4, KRTAP13-4, DDX4, HOMEZ, CHRNA9, DTNBP1, ALMS1, TSPAN17, FAM78A, RGS2, RCSD1, BICRA, CTSD, CHMP6, JTB, CKAP2, OR2H2, KY, SIPA1, SPHK2,
STN1, PCDHA12, CHD7, DEF6, HPRT1, KRT7, TRIM9, IFT46, IGLON5, SERPINA5, ASCL3, CHD5, ACLY, NECAB1, KDM3B, NUDT3, NXT2, RAP1GDS1, SALL4, LRRC37B, UGGT2, VPS41, SYTL5, ITGB7, ANGPTL7,
SLC24A5, DCAF12L2, MEI1, ACE, P4HTM, GLIPR1, JAKMIP1, ABCD1, TESC, CLCC1, ZDHHC12, CALB2, THNSL1, SENP5, CNTROB, G0S2, CALR3, CNGA4, CR2, SETD6, FJX1, SYDE1, HTR1D, KPNA3, TMEM158,
A2M, PLEKHA7, PARD3B, RAB11FIP3, PROSER1, SIAH2, DDX19B, CD109, SNX29, CHST10, VIM, ZFHX3, H1-5, C1orf122, FMN1

Decreased expression (143):
- ANPEP (alanyl aminopeptidase, membrane)
- CPA2 (carboxypeptidase A2)
- FGF22 (fibroblast growth factor 22)
- C17orf100 (chromosome 17 open reading frame 100)
- LURAP1L (leucine rich adaptor protein 1 like)
- RUFY4 (RUN and FYVE domain containing 4)
- SLC17A6 (solute carrier family 17 member 6)
- ADRA1A (adrenoceptor alpha 1A)
- MYL3 (myosin light chain 3)
- FGF20 (fibroblast growth factor 20)
- NPPC (natriuretic peptide C)
- ELF4 (E74 like ETS transcription factor 4)
- OR2A7 (olfactory receptor family 2 subfamily A member 7)
- CXCL17 (C-X-C motif chemokine ligand 17)
- ACKR3 (atypical chemokine receptor 3)
- PRSS50 (serine protease 50)
- SPATA32 (spermatogenesis associated 32)
- MYBPC2 (myosin binding protein C2)
- PNOC (prepronociceptin)
- TRPV3 (transient receptor potential cation channel subfamily V member 3)
- BFSP2 (beaded filament structural protein 2)
- NRROS (negative regulator of reactive oxygen species)
- CHRNB3 (cholinergic receptor nicotinic beta 3 subunit)
- LBP (lipopolysaccharide binding protein)
- TDO2 (tryptophan 2,3-dioxygenase)
- OSMR (oncostatin M receptor)
- TTPA (alpha tocopherol transfer protein)
- PCDHGA11 (protocadherin gamma subfamily A, 11)
- COL8A2 (collagen type VIII alpha 2 chain)
- RHOJ (ras homolog family member J)
- ACAD9 (acyl-CoA dehydrogenase family member 9)
- PTGES3L (prostaglandin E synthase 3 like)
- PDZD9 (PDZ domain containing 9)
- IL17D (interleukin 17D)
- SCN7A (sodium voltage-gated channel alpha subunit 7)
- C4orf50 (chromosome 4 open reading frame 50)
- TTLL13 (tubulin tyrosine ligase like 13)
- P2RX3 (purinergic receptor P2X 3)
- RAD9B (RAD9 checkpoint clamp component B)
- MUCL3 (mucin like 3)
- PLCZ1 (phospholipase C zeta 1)
- TMPRSS4 (transmembrane serine protease 4)
- AMN (amnion associated transmembrane protein)
- ZNF750 (zinc finger protein 750)
- ASIC4 (acid sensing ion channel subunit family member 4)
- CFAP299 (cilia and flagella associated protein 299)
- FKBP1C (FKBP prolyl isomerase family member 1C)
- WNT4 (Wnt family member 4)
- HLA-DQA1 (major histocompatibility complex, class II, DQ alpha 1)
- MYF6 (myogenic factor 6)
- CD320 (CD320 molecule)
- PDIA6 (protein disulfide isomerase family A member 6)
- NDFIP1 (Nedd4 family interacting protein 1)
- SCAI (suppressor of cancer cell invasion)
- DNASE1 (deoxyribonuclease 1)
- MRPS6 (mitochondrial ribosomal protein S6)
- ATP8B1 (ATPase phospholipid transporting 8B1)
- ZBTB35 (zinc finger and BTB domain containing 35)
- LRRC4C (leucine rich repeat containing 4C)
- FANCA (FA complementation group A)
- SCN1B (sodium voltage-gated channel beta subunit 1)
- BTF3L4 (basic transcription factor 3 like 4)
- NCAPH (non-SMC condensin I complex subunit H)
- YY1 (YY1 transcription factor)
- TRIB1 (tribbles pseudokinase 1)
- CNP (2',3'-cyclic nucleotide 3' phosphodiesterase)
- CENPA (centromere protein A)
- TMEM179B (transmembrane protein 179B)
- C9orf72 (C9orf72-SMCR8 complex subunit)
- AMT (aminomethyltransferase)
- PDK1 (pyruvate dehydrogenase kinase 1)
- NOMO1 (NODAL modulator 1)
- METTL25 (methyltransferase like 25)
- BBS10 (Bardet-Biedl syndrome 10)
- SLC25A38 (solute carrier family 25 member 38)
- CBX3 (chromobox 3)
- SLC44A3 (solute carrier family 44 member 3)
- ANGPTL1 (angiopoietin like 1)
- SLC44A5 (solute carrier family 44 member 5)
- ATF7IP2 (activating transcription factor 7 interacting protein 2)
- TCAF1 (TRPM8 channel associated factor 1)
- CALN1 (calneuron 1)
- CRYBA4 (crystallin beta A4)
- NPY (neuropeptide Y)
- LRRK1 (leucine rich repeat kinase 1)
- SEC14L5 (SEC14 like lipid binding 5)
- THOC7 (THO complex subunit 7)
- ADGRB3 (adhesion G protein-coupled receptor B3)
- AKAP5 (A-kinase anchoring protein 5)
- TSBP1 (testis expressed basic protein 1)
- GLYCTK (glycerate kinase)
- RPUSD4 (RNA pseudouridine synthase D4)
- LTBR (lymphotoxin beta receptor)
- CCDC175 (coiled-coil domain containing 175)
- SLC9A7 (solute carrier family 9 member A7)
- SPIN2A (spindlin family member 2A)
- METTL2B (methyltransferase 2B, tRNA N3-cytidine)
- SNRNP35 (small nuclear ribonucleoprotein U11/U12 subunit 35)
- KLK13 (kallikrein related peptidase 13)
- SAXO5 (stabilizer of axonemal microtubules 5)
- FAM133A (family with sequence similarity 133 member A)
- PROM1 (prominin 1)
- KCNT2 (potassium sodium-activated channel subfamily T member 2)
- TMEM38A (transmembrane protein 38A)
- ANKMY2 (ankyrin repeat and MYND domain containing 2)
- ARHGAP23 (Rho GTPase activating protein 23)
- MED4 (mediator complex subunit 4)
- PRAM1 (PML-RARA regulated adaptor molecule 1)
- CNR1 (cannabinoid receptor 1)
- CCDC68 (coiled-coil domain containing 68)
- MB21D2 (Mab-21 domain containing 2)
- TRPM6 (transient receptor potential cation channel subfamily M member 6)
- DIDO1 (death inducer-obliterator 1)
- RAB6A (RAB6A, member RAS oncogene family)
- CLEC16A (C-type lectin domain containing 16A)
- C2CD3 (C2 domain containing 3 centriole elongation regulator)
- SMARCE1 (SWI/SNF related BAF chromatin remodeling complex subunit E1)
- SLITRK4 (SLIT and NTRK like family member 4)
- ZNF146 (zinc finger protein 146)
- FARSB (phenylalanyl-tRNA synthetase subunit beta)
- PAK4 (p21 (RAC1) activated kinase 4)
- UBR2 (ubiquitin protein ligase E3 component n-recognin 2)
- ZNF883 (zinc finger protein 883)
- PARD6G (par-6 family cell polarity regulator gamma)
- SLC8A1 (solute carrier family 8 member A1)
- CHRM2 (cholinergic receptor muscarinic 2)
- OGDH (oxoglutarate dehydrogenase)
- INPP5F (inositol polyphosphate-5-phosphatase F)
- TSGA10 (testis specific 10)
- MRFAP1 (Morf4 family associated protein 1)
- PDE4DIP (phosphodiesterase 4D interacting protein)
- ATP2A3 (ATPase sarcoplasmic/endoplasmic reticulum Ca2+ transporting 3)
- SHB (SH2 domain containing adaptor protein B)
- RTN3 (reticulon 3)
- PWP1 (PWP1 homolog, endonuclein)
- PARP4 (poly(ADP-ribose) polymerase family member 4)
- RARRES1 (retinoic acid receptor responder 1)
- ATPAF1 (ATP synthase mitochondrial F1 complex assembly factor 1)
- ANKRD17 (ankyrin repeat domain 17)
- NPAS3 (neuronal PAS domain protein 3)
- ABHD8 (abhydrolase domain containing 8)
- BTN3A2 (butyrophilin subfamily 3 member A2)
- TMED3 (transmembrane p24 trafficking protein 3)
